Gene list: CPC005 PC3 24H-geldanamycin-10.0
Species: Homo sapiens
Database: Enrichr library LINCS L1000 Chem Pert
Set type: genes differentially expressed after treatment with a drug or compound
Resource: https://clue.io/

Up-regulated or higher (109):
ABCE1, ACACA, ACAN, ACAP1, ACHE, ADD3, ADH5, AGPAT5, AGRN, AKAP8L, AMOT, APEH, API5, AQP8, ARID3B, ARMCX6, ASIC2, ASPHD1, ATG4B, ATP13A1, ATP2A3, ATP5PO, BFSP2, BLNK, BLOC1S1,
BSPRY, C6orf62, CACNA1G, CAPN1, CCR1, CCT6A, CD6, CDH4, CGREF1, CHD5, CHST5, CIB2, CMPK1, CNTN1, COPS7A, CORO1A, CPM, CPNE3, CRELD2, CREM, CRTAP, CSNK1G1, CYP1B1, DBI, DENR,
DICER1, DMTF1, DNMT3L, DPT, DVL1, EGLN1, ELAC2, EPOR, EYA2, FHL2, FNBP1, FOXJ2, FUBP1, FUT9, GAPDH, GOSR1, GTF2A2, HADHA, HBBP1, HESX1, HINT1, HSP90B1, HSPB1, HSPH1, IGFBP1,
IGHM, IRS4, JPT2, LRRC15, MAP2K5, MCM3, MELK, MIR9-1HG, MTHFD2, NAXD, NREP, PHGDH, PKP3, PLCB3, POLE2, PPAT, PPIG, PRKCI, PSME3IP1, PTPN14, RAE1, RETREG2, RITA1, RPA2, RPN1,
SLC29A1, SNTB2, SPACA9, STIMATE, TIPARP, UBE2L6, USP14, UTP25, ZNF586

Down-regulated or lower (120):
- AAGAB (alpha and gamma adaptin binding protein)
- ABCC3 (ATP binding cassette subfamily C member 3)
- ACOX1 (acyl-CoA oxidase 1)
- ADAM20 (ADAM metallopeptidase domain 20)
- ADCK2 (aarF domain containing kinase 2)
- ADGRA2 (adhesion G protein-coupled receptor A2)
- ADGRE3 (adhesion G protein-coupled receptor E3)
- AKAP8L (A-kinase anchoring protein 8 like)
- AKT1 (AKT serine/threonine kinase 1)
- AMD1 (adenosylmethionine decarboxylase 1)
- ANKRA2 (ankyrin repeat family A member 2)
- APC2 (APC regulator of Wnt signaling pathway 2)
- ARAP3 (ArfGAP with RhoGAP domain, ankyrin repeat and PH domain 3)
- ARHGAP28 (Rho GTPase activating protein 28)
- ARL1 (ARF like GTPase 1)
- ASAP2 (ArfGAP with SH3 domain, ankyrin repeat and PH domain 2)
- ASB4 (ankyrin repeat and SOCS box containing 4)
- ASTN1 (astrotactin 1)
- ATF1 (activating transcription factor 1)
- ATN1 (atrophin 1)
- ATP6V1D (ATPase H+ transporting V1 subunit D)
- ATXN2L (ataxin 2 like)
- AXIN1 (axin 1)
- BAG4 (BAG cochaperone 4)
- BAHCC1 (BAH domain and coiled-coil containing 1)
- BBS4 (Bardet-Biedl syndrome 4)
- BCL6 (BCL6 transcription repressor)
- BDH2 (3-hydroxybutyrate dehydrogenase 2)
- BICC1 (BicC family RNA binding protein 1)
- BMP3 (bone morphogenetic protein 3)
- BTG2 (BTG anti-proliferation factor 2)
- C7 (complement C7)
- CACNG2 (calcium voltage-gated channel auxiliary subunit gamma 2)
- CADM4 (cell adhesion molecule 4)
- CALD1 (caldesmon 1)
- CARMIL1 (capping protein regulator and myosin 1 linker 1)
- CASK (calcium/calmodulin dependent serine protein kinase)
- CDC16 (cell division cycle 16)
- CDC42EP3 (CDC42 effector protein 3)
- CDC6 (cell division cycle 6)
- CDHR5 (cadherin related family member 5)
- CDKN2D (cyclin dependent kinase inhibitor 2D)
- CEP72 (centrosomal protein 72)
- CEP97 (centrosomal protein 97)
- CFLAR (CASP8 and FADD like apoptosis regulator)
- CHRNA4 (cholinergic receptor nicotinic alpha 4 subunit)
- CHRNA5 (cholinergic receptor nicotinic alpha 5 subunit)
- CIB2 (calcium and integrin binding family member 2)
- CNOT4 (CCR4-NOT transcription complex subunit 4)
- COLEC11 (collectin subfamily member 11)
- CSF2RA (colony stimulating factor 2 receptor subunit alpha)
- CXCR5 (C-X-C motif chemokine receptor 5)
- CYP51A1 (cytochrome P450 family 51 subfamily A member 1)
- DCAKD (dephospho-CoA kinase domain containing)
- DNAJC9 (DnaJ heat shock protein family (Hsp40) member C9)
- EIF5A (eukaryotic translation initiation factor 5A)
- EPB41L2 (erythrocyte membrane protein band 4.1 like 2)
- FOLH1 (folate hydrolase 1)
- GABRG2 (gamma-aminobutyric acid type A receptor subunit gamma2)
- GARNL3 (GTPase activating Rap/RanGAP domain like 3)
- GINS3 (GINS complex subunit 3)
- GNA11 (G protein subunit alpha 11)
- GPR65 (G protein-coupled receptor 65)
- GPX7 (glutathione peroxidase 7)
- GRN (granulin precursor)
- GUCY1A2 (guanylate cyclase 1 soluble subunit alpha 2)
- GUCY1B1 (guanylate cyclase 1 soluble subunit beta 1)
- H2AC4 (H2A clustered histone 4)
- H2AC6 (H2A clustered histone 6)
- HBB (hemoglobin subunit beta)
- HDGFL3 (HDGF like 3)
- HEBP1 (heme binding protein 1)
- HLTF (helicase like transcription factor)
- HNRNPH3 (heterogeneous nuclear ribonucleoprotein H3)
- HPCA (hippocalcin)
- HSPG2 (heparan sulfate proteoglycan 2)
- IFNA2 (interferon alpha 2)
- IKBKE (inhibitor of nuclear factor kappa B kinase subunit epsilon)
- ILF2 (interleukin enhancer binding factor 2)
- KAZN (kazrin, periplakin interacting protein)
- KIAA0753 (KIAA0753)
- KIF14 (kinesin family member 14)
- KLHL35 (kelch like family member 35)
- LHX2 (LIM homeobox 2)
- LOC81691
- LOC92249
- MAP2K3 (mitogen-activated protein kinase kinase 3)
- MBTPS1 (membrane bound transcription factor peptidase, site 1)
- MYL4 (myosin light chain 4)
- NR1H2 (nuclear receptor subfamily 1 group H member 2)
- NRF1 (nuclear respiratory factor 1)
- NT5DC2 (5'-nucleotidase domain containing 2)
- NUBP2 (NUBP iron-sulfur cluster assembly factor 2, cytosolic)
- OGT (O-linked N-acetylglucosamine (GlcNAc) transferase)
- PAFAH1B1 (platelet activating factor acetylhydrolase 1b regulatory subunit 1)
- PPP1R17 (protein phosphatase 1 regulatory subunit 17)
- PPY (pancreatic polypeptide)
- PROS1 (protein S)
- PRPF18 (pre-mRNA processing factor 18)
- PSMG1 (proteasome assembly chaperone 1)
- PTPRC (protein tyrosine phosphatase receptor type C)
- RAB27A (RAB27A, member RAS oncogene family)
- RGS10 (regulator of G protein signaling 10)
- RRS1 (regulator of ribosome synthesis 1)
- RUVBL1 (RuvB like AAA ATPase 1)
- SACK1E (scaffolding CK1 anchoring protein E)
- SCRN1 (secernin 1)
- SH3BP5 (SH3 domain binding protein 5)
- SIRT3 (sirtuin 3)
- SPAG7 (sperm associated antigen 7)
- TALDO1 (transaldolase 1)
- TANC2 (tetratricopeptide repeat, ankyrin repeat and coiled-coil containing 2)
- TGFBR2 (transforming growth factor beta receptor 2)
- TRAM2 (translocation associated membrane protein 2)
- TRIB1 (tribbles pseudokinase 1)
- TSC22D3 (TSC22 domain family member 3)
- UBQLN2 (ubiquilin 2)
- USP22 (ubiquitin specific peptidase 22)
- WWOX (WW domain containing oxidoreductase)
- ZNF862 (zinc finger protein 862)
